Cell-essential genes in DBTRG-05MG
Homo sapiens, BioGRID ORCS

Genes with a Scaled Bayesian Factor (BF) greater than 0 were identified as fitness genes (hits) for this cell line in this CRISPR screen. The modified BAGEL analysis computed gene-level BFs by the sgRNAs by averaging them instead of summing them. A 5% FDR threshold was used.

Cells: DBTRG-05MG (Glioblastoma Cell Line)
Setup: Timecourse, 14 Days
Phenotype: cell proliferation
Library: Human CRISPR Library v.1.1 (CRISPRn, knockout, Cas9)
Format: Pool, negative selection
Genes scored: 17995
Analysis: BAGEL
Hit criterion: Score.1 (Bayes Factor) > 0.0
Study: Behan FM (2019), PMID 30971826

Hits (1258):
POTEM, PLGLB2, SS18L2, NAT10, RPL36A, VCY, ALG1, RPL23A, POLR2K, ITGB5, RRS1, WDR33, PRELID3B, SRSF2, CNOT3, RPS27A, PCBP2, UBA52, LSM3, PAFAH1B1, ANAPC10, PSMA7, DTL, RPL26, RPS7,
RBX1, RUVBL2, ALG1L1P, RPS5, OSGEP, PUF60, VCX2, DYNLRB1, VCP, VPS25, TCP1, DHDDS, RPA3, PPWD1, SF1, PCNA, KIF23, SNRPF, CHMP2A, SRP54, PHB1, PSMA2, SRSF3, EIF3B, SMU1,
POLR3A, NIFK, CDK1, WDR75, DDX56, COPS5, POLD1, DARS1, WEE1, NCBP2, CKAP5, H2AC14, RPS16, RPL4, RPS15A, MPHOSPH10, SRP19, POLR3B, INTS9, ABCE1, RPL11, LRR1, COPB2, CCT8, RPS20,
EIF3F, YRDC, WDR43, USP17L5, UBL5, POLR1F, THOC2, SPDL1, SNRPG, SNRPE, SBDS, RSL24D1, RRM1, RPS4X, RPS3, RPS29, RPS28, RPS19, RPS14, RPS12, RPS11, RPL8, RPL5, RPL37A, RPL34,
RPL32, RPL31, RPL30, RPL3, RPL21, RPL18A, RPL17, RPL15, RPL13, RAN, PSMA6, PSMA3, POLR2A, NSF, NOP58, SNU13, LCE1E, HSPA8, H2BC15, H2BC7, GTPBP4, FAM86B1, EIF1AX, EEF1A1, CPSF3,
CDC27, CCT3, BIRC5, BCL2L2-PABPN1, BANF1, AURKB, ATP6V0C, ANAPC1, RPL7, POLR2B, MAK16, RPL27A, SF3B6, RPS8, HMGCS1, RPL23, LSM2, NPIPA5, SRBD1, SF3B5, HSPA9, DNM2, EIF4A3, SNRPD1, TOP2A,
TSLIG1, PSMB2, TERF1, RPL7A, EIF6, RGPD6, PPIL2, RPP38, SNRPD3, NUTF2, XAB2, SNW1, ERCC2, CCNK, KAT8, SUPT16H, CDC7, CCND1, RPL38, RAD51, DHX33, PRPF19, DNAJC9, RPF1, RPS23,
RPL6, SEC13, ORC6, UBTF, PHB2, TICRR, INCENP, DKC1, COPB1, FCF1, VARS1, PLK1, CDK9, GSPT1, CARS1, KIF18A, RPLP0, SACM1L, SNRPA1, CDC16, PAK1IP1, ISCU, RPS21, CIAO2B, RBMX,
FAU, PSMB4, SARS1, ATP6V0D1, HAUS5, YARS1, PRMT1, HEATR1, CDC23, SF3B3, CSE1L, ERCC3, VPS28, RPL13A, COPS2, POP1, LUC7L3, EIF4A1, UBE2I, PFDN1, TUBGCP4, RPF2, MAD2L1, EIF1, KIF11,
RPL24, PPP1R12A, SF3A3, RPL36, HNRNPL, PRPF38A, ATP6V1B2, POLR2C, NEDD1, NOP56, XRCC6, PRPF31, SART3, PSMD6, PRELID1, DDX49, MFAP1, NUP155, EIF2B5, POLR2F, AARS1, ARMC7, QARS1, ERH, NUBP1,
DAD1, RPL19, NAA50, PSMC6, NUP88, EIF5A, TRMT112, EIF3D, DDX54, MDN1, MCM7, NRF1, GUK1, DDX47, PDCD11, FBXO5, EEF2, CTDP1, SAE1, TONSL, GTF2B, ARL2, NARS1, KCMF1, CRNKL1,
RPS15, RCC1, RPS18, GPN2, H2BC3, PSMA5, GRWD1, SSRP1, U2AF2, CSNK1A1, XRCC5, PRPF8, NIP7, RPL10A, ABCB7, SMC4, PAM16, SRSF1, RPS6, TAF1C, LAS1L, CHEK1, PKMYT1, SEC61A1, PES1,
EXOSC6, EIF3A, RPLP1, DYNC1I2, PSMB1, EIF2B4, ACTR10, ARIH1, UTP6, GINS4, SNRPD2, NSL1, DIMT1, GINS1, EIF3E, SF3B4, PSMB5, HAUS3, UTP15, BOP1, RPAP2, NCAPG2, SPC25, ELP1, GNL3,
TIMM9, DHX37, CDC5L, UBE2C, SOD1, EIF4E, NAPG, TTC27, SPC24, RPSA, COPS8, GTF2E2, TMED10, PSMG4, POLR1E, ZPR1, PRAMEF6, PPIA, LARS1, SKIC8, GPN1, RPA1, TPX2, DDX51, PSMB3,
EFTUD2, SRSF7, TSR2, RPL12, MAT2A, YBX1, SF3B2, TRAPPC3, SUPT6H, RBM14, TRMT5, GARS1, CENPK, NAPA, NUS1, SKA1, GMPPB, ATP6V1A, YJU2, H2BC9, ACTR2, MCM2, DDB1, INTS4, HAUS4,
NUCLEOLIN, RRN3, MARS1, MED11, EIF2B2, UBE2D3, WDR18, UFD1, ISG20L2, MED20, GTF2A2, USP39, DUT, CEBPZ, PSMG3, PPP2CA, PSMD12, BRF2, USPL1, CTCF, MMS19, PSMA1, RBM17, RPA2, TUBGCP3,
ALG2, CIAO3, MED31, CCNA2, RPAP1, RPL14, INTS11, RPL7L1, CPSF2, TUBB, TP53RK, TRNT1, HNRNPK, PCBP1, MCM6, VDAC1, USP7, TPRKB, PRIM1, KIN, BUB3, DMAP1, CSTF3, MED6, RPL18,
TUBG1, TRIM37, PLK4, PPP4C, RIOK1, STRAP, CDT1, PSMB7, MED28, RSL1D1, CENPC, NCAPH2, SPOUT1, PSMC3, ZNG1A, NRDE2, DPH3, LSM4, RRP9, GTF2H2C, LSM5, AP2M1, EPRS1, SKP1, DDX20,
NUDT21, DDX59, RIOK2, GET4, EIF3I, RPS13, TOMM22, PWP2, NVL, BMS1, ATP6V1E1, KRTAP4-11, RCL1, FARSB, WDR77, NOP16, COPA, UBR4, PRPF38B, POP7, RPS24, SNAPC1, TBCB, RACK1, USP5,
GPS1, KARS1, AFG2B, TIMM10, OGT, ANAPC4, GINS2, RPLP2, VRK1, IMP3, SSU72, ATP6V1G1, RPL27, AAMP, ECD, CENPN, ABT1, DDX18, PDPK1, EIF3J, CLP1, COPS4, UTP25, HAUS7, BRIX1,
CDC73, RUVBL1, CCT7, WDR3, RPS9, PNO1, RANGAP1, CENPM, CDC123, WDHD1, ATP6AP1, GGPS1, TXNL4A, GTF3C4, POP5, RABGGTB, PPP1CB, NOC4L, METAP2, PWP1, DDX10, TTC1, SUPT5H, CTU1, PRC1,
WDR82, UTP11, RPL22, SNRNP200, CDK7, UTP18, TRIAP1, POLR3K, CENPE, CDC20, UTP20, ALG14, FNTA, THAP5, PSMB6, TIMM13, KANSL2, ATP6V1C1, PCF11, RFC3, NCAPG, ILF3, TARS1, ZNHIT2, LYRM4,
ILF2, TIMELESS, TOMM40, ARCN1, RFC5, RPS10, SLU7, EXOSC7, POLR1H, EIF1AD, CDC45, DHX9, PRR13, RPL37, SLC35B1, ACLY, PPP1R7, PRMT5, MAGEA2B, PMF1, LONP1, GTF3C1, IPO11, RACGAP1, METTL16,
729574, ZWINT, KRT81, DHX15, SPCS3, HDAC3, ZBTB35, MAPK1, ACTR1A, GTF3C2, C19orf53, MCM5, SFPQ, POP4, LTO1, NUP160, BYSL, FARSA, EIF3CL, TAF10, RBBP4, MTBP, POLR2L, SAP18, ELOB,
PPP1R11, LSM7, TIPRL, TBC1D3F, DONSON, RAE1, CWC22, POLR3C, OGDH, HJURP, DNM1L, NOL10, KIF4A, NOPCHAP1, SENP6, RPL28, DYNC1H1, BCAS2, PSMD14, CLNS1A, WDR70, F8A3, ATP6V1D, CHERP, WARS1,
HINFP, TOP3A, NUF2, RPP30, RRP15, XRN2, AQR, RRP1, TMA7, UXT, UTP4, TRAPPC11, NPLOC4, PMPCA, PDCD2, COPS6, RPL35A, NEDD8, UPF2, POLR2I, DBR1, RRM2, KPNB1, CIAO1, MBD3L3,
CHMP4B, UBA2, RTF2, POLR2G, PLRG1, RBMXL1, PYROXD1, PSMD11, MED4, BUD23, COPE, PFDN2, PGGT1B, POLR1C, HNRNPC, TIMM23, EXOSC9, GTF2E1, BCCIP, POMP, ELP2, PSMD4, SNRNP25, NPM1, GTF2H2,
CDC42, NCAPD3, GNL3L, ELP3, SNAPC5, EEF1B2, SMC1A, PPP2R1A, CENPW, SOD2, NDC1, HNRNPU, ALG11, NOB1, SDE2, DAXX, SF3A2, MZT1, INTS2, POLR2H, U2AF1, FIP1L1, MIS12, WDR12, IGBP1,
DTYMK, TFRC, YAE1, KRR1, CRCP, TBCD, GGTLC2, FNTB, ALDOA, RBM25, LDHA, POLR2E, NGDN, TAF6, SYMPK, TRAPPC8, SEC61G, NUDC, ELAC2, CCT6A, SDAD1, SRCAP, WBP1, NPAT, MTREX,
NOL7, SNUPN, UPF1, H2AC16, CHAF1B, NAA20, RRP7A, EFL1, FBXW11, NUP133, EIF2S2, PPAN, PDCD7, ARPC4, TPI1, GTF2H1, NAA15, PHF5A, MTOR, NSA2, GET3, RPE, PKM, SAMM50, TOP1,
ETF1, SF3A1, HAUS6, MOCS3, DDX5, RNF113A, CHMP7, GNL2, NOC2L, ACTL6A, MCM10, NOL12, SSB, POLE, POT1, IFNA21, PSMA4, UBA1, PSMD3, PMF1-BGLAP, BRF1, URM1, AK6, RMP64, TRAPPC5,
MRPL34, SMC6, LCE1F, TOPBP1, EXOSC2, RPL35, SDHC, URB2, NHP2, AIRIM, WWTR1, GABPA, H2AC17, CINP, RBBP5, DCTN5, CHCHD4, THOC5, USP1, KRTAP5-6, RARS1, INTS8, PABPC1, TSEN34, TAF1B,
NOL9, DHFR2, ATP1A1, DNAJC17, H2BC4, NOP14, MMS22L, IMP4, USP37, EIF5, TUBA1C, CDK6, ITGAV, ANKLE2, SRRT, SMG5, TDP2, EXOSC4, POLR2D, PPA1, CDC37, SPRTN, CRKL, WDR36, CENPA,
POLR1B, COPZ1, MVK, RHOQ, EXOSC8, BCLAF1, ELOC, PDRG1, MCM4, TEAD1, H2BC13, DR1, NUP50, TXNL4B, INO80B, INO80, RNGTT, RPP14, MYC, PSMD2, ACTB, ATP6V1H, GOLGA6A, ATP2A2, RPP21,
COPG1, SOX3, SCFD1, GEMIN6, MYBBP1A, GABPB1, SGO1, H2AB3, SPANXA2, CDC26, NOP9, DDX24, EXOSC3, BCL2L1, RAMAC, AURKA, SNRPB, NOL6, BANP, RFC4, PISD, UBB, FECH, RBBP6, ATR,
CCT2, CDK11A, EIF2S1, SNAPC4, CCT5, SIN3A, LAGE3, BRAF, SART1, CCDC59, PPP4R2, XRN1, TFIP11, ZBTB11, SNRNP35, CPSF1, RPTOR, TXN, LSM11, MED18, PTMA, GBF1, KNTC1, NAA10, SNRNP27,
URI1, KPNA4, H2AC15, PABPN1, CRCT1, NOP53, NELFCD, IARS1, MED27, U2SURP, POM121C, LCE1A, SNAPC3, CSNK2B, RTCB, ELP4, MCM3, SMC2, KRTAP9-4, GEMIN7, ZMAT2, SSX4, UBE2M, NDUFB3, OIP5,
EIF2B3, GPHRA, TUT1, GTF2IRD2B, MRTO4, YKT6, SETD1A, TMA16, EWSR1, ADAT3, PGAM4, PRB4, LSG1, ZNF587, PNN, GMPS, GEMIN4, ORC5, TBL3, HYPK, HMGCR, MAD2L1BP, AKIRIN2, ATXN10, OPA1,
TAF7, TFDP1, NDC80, POLA1, DHX16, TNPO3, THAP1, EIF3C, FKBP1A, RINT1, H2AB1, NUBP2, RNPC3, SRSF11, CDC6, NDUFAB1, METAP1, PSMD1, TRAPPC1, STX18, GRPEL1, EXOSC5, POLD3, GPX4, EEF2KMT,
ADRM1, MRGBP, EBNA1BP2, IFITM3, KRTAP21-1, SUPT4H1, INTS1, PRPF4, TARDBP, H2BC11, IPO9, CAPZB, SRFBP1, MEPCE, NOP10, DDX27, H3C13, MAGED4, BNIP1, MASTL, NUFIP1, AKR1B15, COX7C, TTK, UBE2S,
HAPSTR1, SNRNP70, KRTAP10-9, KRTAP5-1, TAF8, NAA38, CRIPTO, HAUS2, ABCF1, CENPL, H3-4, YY1, AP2S1, SRP68, PSMC1, MED21, UNC50, TLK2, CCT4, GTF3C5, TRAPPC2, SVBP, HSP90B1, RAP1B, RHOXF2B,
THG1L, SLC39A7, PSMD13, ILK, TINF2, YWHAZ, ARFRP1, GEMIN5, MCM3AP, POLR3F, STN1, HSCB, NOC3L, EIF4G1, THOC3, EXOC5, ZNF207, CCNH, LLPH, AFG3L2, FTSJ3, POLA2, ELP5, SYS1, MED17,
LTV1, ZCRB1, PSG2, FEN1, SKA2, RMP24, FDX2, UROD, PLA2G10, AATF, DNAJC8, BRAP, ARF4, VCF2, KATNB1, HEATR3, GGTLC1, TUBGCP5, NLE1, NUP43, ATP6AP2, EIF3M, TPR, INTS6, MAGEA6,
HMGA1, DDX41, GOT2, ATP5MG, RAET1G, RPN1, CTAG1B, COG1, LIN52, TSG101, TRIM73, PRPF3, ZNF492, POLR1G, PPP1R10, DAP, MED22, ANAPC2, NT5DC1, KRABD4, TRIP13, NMD3, HUWE1, SPRR1B, TMEM258,
SMARCE1, PSMD7, SLC9B1, DUXA, RDM1, SKA3, FERMT2, PRAMEF5, ADH5, GOSR2, IDI1, KRTAP4-2, USP10, TRAPPC13, MED30, PABPC1L2B, RABGGTA, MNAT1, RPAIN, ZCCHC9, TAF2, GTF2A1, ZNF574, PRAMEF11, RAD51C,
OTOP1, RHOXF2, AFG2A, PREB, OSBP, DSN1, RHEB, PPA2, RAD21, NCBP1, UTP14A, PGD, POTEE, SPANXC, EAPP, DNTTIP2, BUD31, ZNG1C, RAC1, WDR1, SRF, DHX8, LGALS9, RPP40, ANKRD36,
RNMT, ZWILCH, RFT1, ZNF593, CENPI, INTS3, NFS1, DHFR, CDRT15, CTNNBL1, WDR25, NAA25, TAF12, KTI12, ZNHIT3, LCE2D, SNAPC2, AP2B1, PPP1CA, GINS3, EIF2S3, TRIM61, KIF14, DPAGT1, SPDYE1,
ORC1, SMC5, CSTF1, TUBE1, POLE2, MPHOSPH6, C12orf75, TOMM20, NUP98, ANAPC5, VBP1, ZNF335, NRBP1, NKAP, USP17L10, TEKT4, PRAC1, CASTOR3P, CCZ1B, NUP205, SEH1L, URB1, WDR55, ADAT2, ORC3,
DNAJA1, XRCC3, EIF5AL1, TMEM183A, ZNF730, AP1S2, TUBGCP6, CLSPN, MSTO1, WTAP, NUP214, PCNP, DEFB103A, NOLC1, POLD2, LSM6, ARL10, DDOST, DIS3, PSMC4, RBBP8, UBAP1, HSPA14, PRPF6, BTF3,
RFC2, ING3, SLC25A5, NXF2, LMNA, RSPH10B2, EIF4H, RBM8A, SPCS2, PRPF40A, SNRNP40, VIRMA, DCUN1D1, AGAP6, RANBP3, PPP1R8, RPL36AL, CHAF1A, UBIAD1, LIN7C, LIN9, ZNF407, CDCA5, ACTR6, RTRAF,
NFYC, ATP6V1F, TAF5, HAUS8, POLR1D, NBAS, KRTAP4-8, PDCD5
